LJP009 HA1E 24H-CGP-60474-1.11
Homo sapiens, Enrichr library LINCS L1000 Chem Pert

Set type: genes differentially expressed after treatment with a drug or compound
Resource: https://clue.io/

Up-regulated or higher (78):
NR4A2, METRN, PLS3, MXRA7, EGR1, TTC3, SLC1A3, ASPN, TRAK2, SMA4, ZSCAN18, TXNL4B, ODC1, COL14A1, ECHDC2, APLP2, MXRA5, BACE2, PDK4, CTSZ, NTS, MXI1, CXADR, XAF1, SH2D1A,
STC1, DNPH1, ADD3, BEX3, GOLIM4, LTBP1, STEAP1, CETN2, DUSP6, ZNF331, TUSC3, SORD, IL13RA2, MAOA, G0S2, ALDH5A1, KRT19, SPON1, AKR1C3, FBLN1, RBP4, DICER1, CPD, ANXA1, COL5A2,
EIF4G3, H2BC12, HDGFL3, FLRT2, PRKAR2B, ADAM12, PLS1, MAGEA3, SFRP4, TCEAL9, CFD, IFI30, ATP2B1, ANOS1, AQP1, TMT1A, ZBTB35, SERPINA1, PRPF4, H1-2, PHKA1, MYRF, RHOBTB3, CHI3L1, ADH1B,
CPM, IFITM1, GPR37

Down-regulated or lower (76):
- APEX1 (apurinic/apyrimidinic endodeoxyribonuclease 1)
- ARFIP2 (ARF interacting protein 2)
- BNIP3 (BCL2 interacting protein 3)
- BTG1 (BTG anti-proliferation factor 1)
- CALML5 (calmodulin like 5)
- CCNA2 (cyclin A2)
- CCNB2 (cyclin B2)
- CD24 (CD24 molecule)
- CDC20 (cell division cycle 20)
- CDC42EP3 (CDC42 effector protein 3)
- CEACAM5 (CEA cell adhesion molecule 5)
- CENPU (centromere protein U)
- CLTA (clathrin light chain A)
- CXCL14 (C-X-C motif chemokine ligand 14)
- DEGS1 (delta 4-desaturase, sphingolipid 1)
- DNAJB1 (DnaJ heat shock protein family (Hsp40) member B1)
- DNAJB6 (DnaJ heat shock protein family (Hsp40) member B6)
- EEF1D (eukaryotic translation elongation factor 1 delta)
- EIF3F (eukaryotic translation initiation factor 3 subunit F)
- FHL2 (four and a half LIM domains 2)
- FILIP1L (filamin A interacting protein 1 like)
- FZD7 (frizzled class receptor 7)
- H2AZ1 (H2A.Z variant histone 1)
- HEATR1 (HEAT repeat containing 1)
- HOXA10 (homeobox A10)
- HSPA6 (heat shock protein family A (Hsp70) member 6)
- HSPA8 (heat shock protein family A (Hsp70) member 8)
- IDH3B (isocitrate dehydrogenase (NAD(+)) 3 non-catalytic subunit beta)
- IDI1 (isopentenyl-diphosphate delta isomerase 1)
- IGF2BP3 (insulin like growth factor 2 mRNA binding protein 3)
- IVNS1ABP (influenza virus NS1A binding protein)
- KLK5 (kallikrein related peptidase 5)
- KPNA2 (karyopherin subunit alpha 2)
- KRT15 (keratin 15)
- L1CAM (L1 cell adhesion molecule)
- MARCKS (myristoylated alanine rich protein kinase C substrate)
- MBNL1 (muscleblind like splicing regulator 1)
- MCAM (melanoma cell adhesion molecule)
- MCM5 (minichromosome maintenance complex component 5)
- MGP (matrix Gla protein)
- MTHFD2 (methylenetetrahydrofolate dehydrogenase (NADP+ dependent) 2, methenyltetrahydrofolate cyclohydrolase)
- NFKBIA (NFKB inhibitor alpha)
- NOP56 (NOP56 ribonucleoprotein)
- NUP62 (nucleoporin 62)
- OPN3 (opsin 3)
- OXA1L (OXA1L mitochondrial inner membrane insertase)
- PAX8 (paired box 8)
- PCNA (proliferating cell nuclear antigen)
- PDHX (pyruvate dehydrogenase complex component X)
- PFKP (phosphofructokinase, platelet)
- PKM (pyruvate kinase M1/2)
- PLCB4 (phospholipase C beta 4)
- PROM1 (prominin 1)
- RAN (RAN, member RAS oncogene family)
- RET (ret proto-oncogene)
- RNPS1 (RNA binding protein with serine rich domain 1)
- S100A7 (S100 calcium binding protein A7)
- SCGB2A2 (secretoglobin family 2A member 2)
- SFRP1 (secreted frizzled related protein 1)
- SLC16A3 (solute carrier family 16 member 3)
- SMAD7 (SMAD family member 7)
- SNRPB (small nuclear ribonucleoprotein polypeptides B and B1)
- SNRPB2 (small nuclear ribonucleoprotein polypeptide B2)
- TBC1D4 (TBC1 domain family member 4)
- TGFB1I1 (transforming growth factor beta 1 induced transcript 1)
- TLE4 (TLE family member 4, transcriptional corepressor)
- TP53 (tumor protein p53)
- TPM1 (tropomyosin 1)
- TRAPPC3 (trafficking protein particle complex subunit 3)
- TUBA4A (tubulin alpha 4a)
- TXLNA (taxilin alpha)
- TYMS (thymidylate synthetase)
- UBE2C (ubiquitin conjugating enzyme E2 C)
- USP22 (ubiquitin specific peptidase 22)
- YTHDF1 (YTH N6-methyladenosine RNA binding protein F1)
- YWHAE (tyrosine 3-monooxygenase/tryptophan 5-monooxygenase activation protein epsilon)
